# Pgcs sets rt primer analysis, PMC6414036 (Table1)

Organism: Homo sapiens
Source: Enrichr library Table Mining of CRISPR Studies
Set type: hits from tables of published CRISPR screens

Genes (10):
CXCR4, DAZL, DDX4, GAPDH, PIWIL1, PIWIL2, PRDM1, PRDM14, SALL4, SOX2

Study: PMC6414036
